Organism: Homo sapiens
Source: Enrichr library LINCS L1000 Chem Pert
Set type: genes differentially expressed after treatment with a drug or compound
Resource: https://clue.io/

Up-regulated or higher (44):
SPP1, FNDC4, LHCGR, DNAJC9, ITGA8, GMNN, ZXDB, GHR, GGA2, STX1A, SNAP25, AKR1C3, ARHGAP28, SYK, CLTA, ABL1, CA12, ARID5B, MSX1, NOTCH1, EP400, CFAP45, CHRDL1, MMP2, ABCA4,
XBP1, CLCNKB, HTR3A, SPDL1, ADH5, CDK10, KIR3DL1, CIZ1, NFIB, CBFA2T2, ALMS1, CRYGA, APOE, SCRN1, ECEL1, SORBS3, GTF2E2, GNAI3, AKT1

Down-regulated or lower (16):
- BMAL1 (basic helix-loop-helix ARNT like 1)
- CLINT1 (clathrin interactor 1)
- CALY (calcyon neuron specific vesicular protein)
- NUP153 (nucleoporin 153)
- MAPKAPK2 (MAPK activated protein kinase 2)
- ELK4 (ETS transcription factor ELK4)
- DCAF6 (DDB1 and CUL4 associated factor 6)
- CACNB1 (calcium voltage-gated channel auxiliary subunit beta 1)
- ARHGAP25 (Rho GTPase activating protein 25)
- ART3 (ADP-ribosyltransferase 3 (inactive))
- OXCT1 (3-oxoacid CoA-transferase 1)
- AGK (acylglycerol kinase)
- DSP (desmoplakin)
- ATP2C1 (ATPase secretory pathway Ca2+ transporting 1)
- LYRM1 (LYR motif containing 1)
- ADM (adrenomedullin)

Set: CPC005 VCAP 24H-lasalocid sodium-10.0
